Set: CPC005 A375 6H-doxorubicin hydrochloride-10.0
Species: Homo sapiens
Database: Enrichr library LINCS L1000 Chem Pert
Set type: genes differentially expressed after treatment with a drug or compound
Resource: https://clue.io/

Up-regulated or higher (96):
MRM1, C14orf93, MTMR1, ZXDC, XK, AK2, PNLIPRP2, DCAF11, ELAVL4, AKAP13, PTPN22, AGRN, ZKSCAN4, ZNF821, PRY, NR4A3, ITPR1, ZNF83, SEC63, NBR1, ABR, AHCYL2, NOTCH2, NPY6RP, IGF2R,
ZSWIM1, ZSCAN2, ARHGAP11A, MAP2K2, ULK2, CCND1, DYNC1LI2, IER3IP1, NRG1, PMPCA, BMAL1, PHC1, ZSCAN18, E2F1, DECR2, C6orf120, PRKCI, BCKDHB, ZXDB, ADRA1A, MSX1, CPNE6, KHDRBS3, ZSCAN5A, IGSF3,
AKR1C1, CCL18, AP1S1, KIF22, RRN3, ST3GAL6, EID1, CIB2, ATP6V0A1, PRDX3, IGFALS, COLGALT2, LDB1, PSMD10, COCH, PATJ, PPIA, ERAL1, PLXNB2, DPT, RIPOR1, IL16, MEIS3P1, ITGB3, HNRNPA3,
MTMR7, GPRASP3, RETREG2, JUN, ANK2, SPICE1, ZWILCH, ZWINT, ZNF862, C2CD2L, GTF2H3, TAF1A, CDKL3, ANXA2P2, MFNG, PPFIBP2, NR2F6, ACSL5, CBLL1, PTMA, BTF3P11

Down-regulated or lower (187):
CASP10, KAT6A, KCNS3, ANGPTL2, DARS1, FKSG49, JPT2, CREB3L1, FFAR2, DNALI1, HDC, BCR, NALF2, CTRL, GPD2, CALU, ASPN, ACAA1, CYP3A43, ASPH, CRAT, BTG3, BNIP3L, DYNC1I1, FGFR1,
ADAM23, AURKA, FANCC, ANXA5, DCTD, AIP, DMTF1, CYLD, MVB12B, ARID5B, CD5, STAT3, CASP3, GINS4, CASKIN2, KLHL21, FLAD1, HCN2, STAT5B, WASHC5, HEG1, RECK, CFLAR, FGFR2, ABHD2,
ANO10, FFAR3, CCN2, CDC42EP2, CEP85, APOM, CNIH1, PSPH, SOX11, NMT1, XPNPEP2, SLC25A14, GOLGA2, GYS1, CYBB, GLRA3, TMCO1, ARHGAP25, CHRNA5, TPGS2, HDAC6, CHD7, HCG4B, CCR9, CSH1,
SMNDC1, FOXA2, DNAL4, CCHCR1, ITGB3BP, DPP6, YJU2, SFN, TP53BP1, DCAF8, CENPC, SKIC2, KIF14, ICAM1, HAND2, RAB3GAP1, CD6, CA4, DDX4, FOXO1, AMACR, GNA11, CYP27B1, JADE2, HDGFL3,
HS3ST1, BHLHE40, GALNT11, CBS, ABCC3, CALCA, DNAI2, MTERF3, CTF1, XPO7, CAPG, EDNRB, CLPTM1, LPGAT1, ATG9A, ATXN7L1, IPO13, COPS7A, GALNT2, MROH7, ABCD2, ABCC9, DCLK2, AICDA, MYRF,
HRH3, FAM149B1, GPX3, CASP6, ANO2, MAPKAPK2, TASOR2, APLP2, NUS1P3, EML3, AKAP13, PHGDH, AGRP, CCL5, USP6NL, EED, CARMIL1, CCDC33, TIMM9, ATP5F1C, FDFT1, NNT, FKBP4, ADH5, ZSCAN12,
NOSIP, MAP2K5, CACNB1, ANKRD10, ARL4D, RAC2, SESN1, ZYX, SERPINA6, RAB11FIP2, GUCA1A, LIPA, TP53BP2, EGFR, DMAC2L, FUBP3, COL9A2, ENDOU, EDA, GJB1, FTCD, DEPDC5, DOC2B, CAPRIN1, CALM1,
CHI3L1, FMO2, AOC1, DERA, ATP2B1, SH3BP5, PTK2B, ALX3, CCND3, PAXBP1, DAP, AMDHD2
